# ZKSCAN1

Organism: Homo sapiens
Source: CM4AI KOLF21J CRISPRi Gene Perturbation Atlas, Harmonizome

Up-regulated genes (252):
GC, SCG3, CELF3, S100A2, NRBP1, NYX, GHSR, TNFSF9, TMPRSS4, KL, NRDE2, TACO1, AGR2, CLEC18A, UBE2E3, CENPU, FBXL8, EVPLL, RSAD1, GRXCR1, HCN4, RPS6KA5, IL40, MT4, RNASE2,
GPRC5A, SMIM40, HLF, TCHP, CHRNB3, VAX2, SMARCD3, SLX4, PCDHAC2, MSLN, STEAP4, CD163, PDLIM4, TBC1D10C, HTR3C, EMCN, KLHL30, CRIM1, MISP, SAT2, CLC, AKNAD1, PDXK, SMIM43, GK3,
PROX2, AFM, UTS2R, GUCY1A2, TNNI2, HK3, KLHL2, ZNF454, HUS1B, SOAT1, PIWIL1, ABCG4, CASP8AP2, LRRC32, ABHD1, SERPINB2, TCTA, MYOCOS, GATA6, BIRC3, SEPTIN3, BNC1, KLK3, VTCN1, CRH,
ATP7B, CSF3R, TMPRSS12, EXTL1, HECTD2, DEPP1, SMPDL3A, DNTTIP2, GPR33, C11orf42, MAP1LC3C, SERPINA10, PLCD4, ZAP70, CDK5R2, NPIPB8, TMEM140, CRYZL1, CA9, DCT, CD19, OR2A5, NXN, CC2D2B, CKLF,
TMEM156, AMTN, RSKR, CDS1, NUTM2B, CORO1A, MORN5, H3-5, CRY1, ASB4, SLC39A2, STKLD1, ACE2, STX11, CARD14, AIPL1, NR6A1, CELA2B, CTRC, CATSPER2, ANGPTL6, ARNT, PANX3, SGCA, SLC7A13,
STING1, NLRP3, ZNF577, MS4A3, EREG, LRRK1, CCDC197, CARD18, CIMAP1D, NT5E, CHRNG, PLCXD3, AKR1C8, SPATA33, COX6A2, ACOT1, LAMA4, BTBD3, B3GALT1, OMA1, MFSD6L, TCF23, GIT2, IL6, MEIG1,
UTS2B, IL5RA, NAA11, RERGL, C1orf146, CCL24, SCGB3A1, CPNE6, SPATA4, WASL, ZNF444, SUN3, MUC13, INA, FAM162A, IHH, DENND2D, PACC1, FGF5, COL6A2, PHYHIPL, MYZAP, TBX3, FOXR1, IGIP,
TERB1, PPP1R27, PNPLA1, OR10H5, CNOT11, GRM7, CD79B, ABCB11, PDE6A, PALS2, GBP6, SH3PXD2B, SETX, JRK, DERL1, PPP2R3B, GCSAML, ESX1, PDE1B, DRD3, ATP6V0A4, CTXND2, LMOD2, SLC6A13, PTGDR,
NRSN1, EZHIP, PLA2G2C, OR6C76, CYP4F12, PPP1R3G, TMBIM6, ITGA8, CFAP206, SPATA46, PRR20G, ITLN1, ISL2, CYP1A1, GOLM1, FIGNL1, EPHB3, HYAL1, HSD17B3, MYOT, NMUR2, MS4A13, NXF2B, TMEM235, VIT,
GUSB, PRSS54, C4orf17, SERINC4, PAX4, LMX1B, SERPINB4, NXPE1, PRB2, SMYD1, PCDHGA11, HSPB9, SMG9, ANKRD20A1, DCST1, OR5H2, SMIM23, SOST, EML3, NKPD1, IQCM, LRRN4, THEM5, CDKN2B, CARD19,
KLK14, USP20
